Set: CPC009 HEPG2 6H-BRD-K91134378-10.0
Species: Homo sapiens
Database: Enrichr library LINCS L1000 Chem Pert
Set type: genes differentially expressed after treatment with a drug or compound
Resource: https://clue.io/

Up-regulated or higher (46):
- IL16 (interleukin 16)
- CPD (carboxypeptidase D)
- ATP2A3 (ATPase sarcoplasmic/endoplasmic reticulum Ca2+ transporting 3)
- FBXO9 (F-box protein 9)
- ACSF2 (acyl-CoA synthetase family member 2)
- TADA3 (transcriptional adaptor 3)
- KLK8 (kallikrein related peptidase 8)
- PTK2B (protein tyrosine kinase 2 beta)
- MARS1 (methionyl-tRNA synthetase 1)
- ASB4 (ankyrin repeat and SOCS box containing 4)
- USP15 (ubiquitin specific peptidase 15)
- TM2D3 (TM2 domain containing 3)
- HHLA1 (HHLA1 neighbor of OC90)
- IFT122 (intraflagellar transport 122)
- TJAP1 (tight junction associated protein 1)
- CCKAR (cholecystokinin A receptor)
- ALDOA (aldolase, fructose-bisphosphate A)
- OGT (O-linked N-acetylglucosamine (GlcNAc) transferase)
- NR3C1 (nuclear receptor subfamily 3 group C member 1)
- CLEC1B (C-type lectin domain family 1 member B)
- CYP2E1 (cytochrome P450 family 2 subfamily E member 1)
- DECR2 (2,4-dienoyl-CoA reductase 2)
- DTNA (dystrobrevin alpha)
- IL17RC (interleukin 17 receptor C)
- HAVCR1 (hepatitis A virus cellular receptor 1)
- BASP1 (brain abundant membrane attached signal protein 1)
- ALDH9A1 (aldehyde dehydrogenase 9 family member A1)
- ITGB3 (integrin subunit beta 3)
- PARD3 (par-3 family cell polarity regulator)
- CD93 (CD93 molecule)
- CEP76 (centrosomal protein 76)
- MEAK7 (MTOR associated protein MEAK7)
- CMAS (cytidine monophosphate N-acetylneuraminic acid synthetase)
- PYCR3 (pyrroline-5-carboxylate reductase 3)
- DR1 (down-regulator of transcription 1)
- CRBN (cereblon)
- ATG4A (autophagy related 4A cysteine peptidase)
- TMEM109 (transmembrane protein 109)
- CCNB1 (cyclin B1)
- ESR1 (estrogen receptor 1)
- KDELR2 (KDEL endoplasmic reticulum protein retention receptor 2)
- PLCE1 (phospholipase C epsilon 1)
- NFKBIB (NFKB inhibitor beta)
- DPT (dermatopontin)
- RECK (reversion inducing cysteine rich protein with kazal motifs)
- CYLD (CYLD lysine 63 deubiquitinase)

Down-regulated or lower (51):
ABHD5, ACSBG1, ACTG1, ADAR, AGXT, AKR1C1, API5, APRT, ASAP3, B4GALT1, BABAM2, BBIP1, BEX4, BMP3, C1D, CASP10, CASP6, CCNL1, CD47, CD7, CDC14A, CDK6, CFLAR, COPE, CPNE6,
CPS1, CPS1-IT1, CRK, DDAH1, DICER1, DNAAF2, FPR2, GALNT3, GATA2, GULP1, GYPA, IL1R1, IPO7, LILRB3, NMT1, NRSN2, OPLAH, SMAD3, ST8SIA3, TMEM267, TPD52L2, ZNF132, ZSCAN12, ZSCAN16, ZYX,
ZZEF1
